# 24hr amphotericin B

Organism: Rattus norvegicus
Source: Enrichr library TG GATES 2020
Set type: genes differentially expressed in rat or human cells and tissues after a compound
Resource: https://toxico.nibiohn.go.jp/english/

Genes (83):
Gpx2, Rgs4, Spa17, Mdp1, Slc4a4, Eri2, Fasn, Anxa7, Gpnmb, Acmsd, Adam11, Rdh5, Lgals3, Lum, Ak1, Ifitm3, Adgrv1, Cep70, Dhfr, Dnph1, Cib2, Cdca2, GM14744, Zkscan1, Thrsp,
Fbxo30, Tom1l3, Jund, Rab30, Dcn, Ubd, Mnd1, Prlr, Ppp1r12a, Nrbp2, Cstpp1, Fgf1, Flcn, Nr1d2, Isg20, Myo18a, Espl1, Fmo5, Nox4, Nqo1, PLAC9A, Slc22a8, Fads2, Srd5a1, Birc5,
Epb41l1, Ube2b, Enpp5, Zbtb20, S100a8, Ca3, Akap5, Il15, Lpl, MUP8, Cxcl9, Cmss1, RT1-CE16, Klf11, Chm, Slc4a1, Lbp, Slc6a9, Sltm, Ugt2b1, Olr59, Pklr, Tspyl4, Prkcb, Cdkn1a,
Ugt2b, Haus4, Gas6, Xkr5, Vldlr, Fabp5, Itgb3bp, Cacna1f
